Organism: Homo sapiens
Source: Enrichr library LINCS L1000 Chem Pert
Set type: genes differentially expressed after treatment with a drug or compound
Resource: https://clue.io/

Up-regulated or higher (151):
AAK1, ACTL7A, AFF1, ALDOC, ALOX5AP, ARID4B, ASAP2, BAG3, BMP3, BNIP3, C2CD5, CACNA1I, CAPG, CD4, CDC14A, CDH3, CEP76, CLCNKB, CLIP1, COPS7B, COX7A2, CPOX, CXCR5, CYP1A2, CYP2E1,
DCSTAMP, DNAJC6, DPF2, DTNA, ENDOU, ETF1, FERMT2, GNAT1, HAVCR1, HEMK1, HSPG2, HTR2C, HTR3A, HUNK, HUS1, IFT122, IFT81, IGF1R, IGFBP1, IGHM, IGKC, IL12A, IL16, IL6ST, IMPG1,
INHBE, INO80B, INTS9, ITCH, ITGA4, ITGB5, ITGBL1, ITPR1, KAT8, KCNMA1, KERA, KHDRBS1, KHDRBS2, KNG1, KRT4, L1CAM, LGR5, LHCGR, LMO4, LOC145678, LSM7, MDN1, MEAK7, MFNG, MGRN1,
MPZL1, MTMR7, NCR1, NCR3, NFIB, NPAS1, NPAS2, NPAT, NPDC1, NPEPL1, NPTN, NR4A1, NR4A2, NR4A3, NRF1, NRP1, NRXN2, NUBP2, OGT, OPRPN, OSBPL7, PDLIM4, PIP, PIP4K2A, PKLR,
PLPBP, PLXNB2, POLR2I, PPFIBP2, PPIA, PPIC, PPP1CA, PRAF2, PRDM2, PREPL, PRKG1, PRPF18, PRR14L, PSEN1, PSG3, PSMD10, PTGDR, PTMA, QKI, REEP4, RPA1, RPUSD2, RRAGA, RREB1, RTN3,
SEC23A, SERPINA6, SIGLEC8, SNAP25, SPICE1, ST8SIA2, SYNRG, TAF6, TAPBPL, TAX1BP1, TCF12, TCP11L1, TERF1, TG, TJAP1, TPI1, TXNRD1, UBR7, WFDC8, WNT7A, WSB1, WSB2, ZNF329, ZNF821, ZRSR2,
ZSCAN32

Down-regulated or lower (76):
CLDN7, CASP2, AP1M2, APBB2, DNAJC2, CSTF1, EGR4, CPS1, DEPDC5, BRD4, GOLPH3, CCND2, ADCY2, ABCF3, ETHE1, NIPSNAP1, HLA-DMA, COL8A1, EDDM3B, SLC2A6, FAHD2A, EHMT1, GORASP2, ATP2C1, NUP133,
DCT, ICMT, STK10, BZW1, ASGR2, HCG4, CPN1, ARL4D, ATXN2L, DLGAP4, CHRNG, COLGALT2, RALA, CCL5, GATA3, ATP4A, APOC2, VPS28, BNC2, GP9, DHRS2, FANCI, PLEKHJ1, NTRK2, ARHGAP15,
CRYZL1, CRHR1, BEND5, HCG4B, CIB2, APOOL, CHI3L1, LYN, BUB1, CPS1-IT1, EPB41L2, HMGCS1, CEP135, CD58, BTC, DAG1, BMP2K, GH1, CCDC81, KDELR2, SUGCT, SDHB, DDR1, DOCK2, ELOC,
AMZ2

Set: CPC003 HA1E 6H-ppt-10.0
